Gene list: PLA2G2A
Species: Homo sapiens
Database: Harmonizome dataset LINCS L1000 CMAP CRISPR Knockout Consensus Signatures
Description: phospholipase A2, group IIA (platelets, synovial fluid). The protein encoded by this gene is a member of the phospholipase A2 family (PLA2). PLA2s constitute a diverse family of enzymes with respect to sequence, function, localization, and divalent cation requirements. This gene product belongs to group II, which contains secreted form of PLA2, an extracellular enzyme that has a low molecular mass and requires calcium ions for catalysis. It catalyzes the hydrolysis of the sn-2 fatty acid acyl ester bond of phosphoglycerides, releasing free fatty acids and lysophospholipids, and thought to participate in the regulation of the phospholipid metabolism in biomembranes. Several alternatively spliced transcript variants with different 5' UTRs have been found for this gene.[provided by RefSeq, Sep 2009] (NCBI Entrez Gene Database, 5320)
Link: https://ncbi.nlm.nih.gov/gene/5320
Set type: gene perturbation
Association: gene-gene associations by differential expression of gene A following perturbation of gene B
Measurement: gene expression by L1000 assay

Increased expression (250):
RPS4Y1, ZNF589, TSPYL5, NTS, TNNT1, MYBPC1, TMSB15A, ZNF91, CST3, SPINT2, PRR7, NUSAP1, FHL1, INSR, CEP15, ZBTB18, PAK1, LSM5, ARHGAP29, FST, ALCAM, NANOG, NINJ2, CPB1, PLPP3,
DHCR7, ABHD6, LAMP5, TAGLN, HEPH, DACT1, PDGFC, MEF2C, CCP110, TYMS, EPHA4, ANKRD11, MAD2L1, PCP4, TARDBP, TPD52L1, SCD, LTBP2, GAB2, MFAP3L, BTF3P11, EIF1AY, TFF3, HDHD5, FBP1,
COMP, ZNF423, TIMM9, DGKZ, RBBP8, NEFH, HAL, CFP, NRGN, CAV1, RPS6KA2, FLNA, BTK, CEP55, ERBB4, IRS1, DMD, PLOD2, PTGIS, CCK, ARMC1, ANXA5, MAN2A1, THY1, SH3YL1,
CD300A, CCDC85B, DNAJB6, MAPKBP1, HMGB2, C2CD5, SULF1, UBE2V2, ELN, CLNS1A, SLC37A4, ISOC1, AZGP1, ENPEP, STK10, G0S2, LMO3, RAD21, CACNA2D3, ALPL, RDH14, TMEM38B, ADI1, AGPAT5, MYL2,
IMPA2, NPM3, SH3BP4, CTSZ, KANK1, PNISR, PTGER3, PODXL, LRP8, NACC2, THAP12, KCNAB1, RTN2, ANPEP, BGN, GBE1, PDP1, POLD3, FGR, TPM2, TPBG, ABCB6, ENPP1, CLIC3, ENY2,
ACTC1, FCGRT, CLC, TEK, ARHGAP32, GLB1L2, ZNF652, GNA14, HNRNPL, GPX4, DDAH1, CUX2, EMX2, ATP1A2, CLEC11A, PACSIN3, CKS2, DPYSL2, PRKDC, PLN, AMIGO2, SAC3D1, GSTT2, PCNA, ARMCX2,
ZFAND1, CFD, SLC17A3, HOOK2, ALG8, HSDL2, DNAJB14, KRAS, TECR, LRCH4, KDM5D, FXYD6, TTLL7, BRD4, CKM, HHEX, HPGD, MAN2C1, VEGFB, VAV3, PPP3R1, LOXL1, VIPR1, BLTP1, ERG,
DDX3Y, TST, CTNNB1, GAD1, VPS13A, NUDT11, RTN3, STEAP1, ITM2A, ELAPOR1, H2AX, SLC35E1, UVRAG, HS3ST2, EREG, STC2, HMGB3, HS2ST1, MAPT, MYH2, FEN1, INSIG1, LHX2, POSTN, PDLIM7,
NCAPD3, ADAT1, SLCO4C1, REX1BD, PDE4DIP, PAK1IP1, ADCY1, MFAP5, FUBP1, ATP8B1, NPY1R, CLN8, DIXDC1, CES1, GGCT, MAPKAPK5, MCTP1, CADPS2, MTCL1, ADGRE2, SYT1, RYR3, FZD4, MGAM, PBX1,
PPP1CB, POU5F1B, PRC1, MS4A4A, DCPH1, CDK5R1, RAP2A, SIM2, SLC75A1, TBC1D4, IPO13, TBXAS1, LMNB2, CASP2, EFNB2, HSD11B1, FADS1, ADAMTS5, ZNF430, CDC42EP3, CDKN3, COL4A3, MN1, PYGM, ENPP2

Decreased expression (249):
GNAS, AQP3, IKBKE, SLPI, XIC, C3, S100A2, CXCL8, LGALS3BP, PEG10, JCHAIN, TFPI2, GPRC5A, CASP10, TNFSF10, DEFB1, IFI27, NVL, AKR1B10, GZMA, IFI44L, PI3, DNAJC12, CCL5, CXCL1,
SPOCK2, TUBB2A, TM4SF1, S100A8, A2M, CXCL10, CLCA4, LCN2, EHF, HLA-DRB1, CCL20, IFI16, CLEC2B, CEACAM7, LGALS13, CD74, ALDH1A3, ATP9A, RTP4, HOXB7, TSC22D1, GCNT3, IL32, ITK, CD3D,
SELENBP1, KRT13, HLA-DRA, PLAT, MCL1, XPO7, MUC4, KRT15, CSTA, MIA, S100A9, KRT17, DCHS1, PLAAT4, TGM2, MAL, ATF3, WDR26, ITM2C, C1S, NFATC3, IL2RG, RUNX3, GIMAP4, PSCA,
TSPAN1, GPR171, GBP2, LAMB1, PDZK1IP1, IFIT1, CDKN1A, ALOX5AP, IGLL1, FCGBP, GZMK, PRF1, ID3, IFI44, CFB, OASL, ITGB6, GABRP, RSAD2, IL6ST, ABLIM1, APOL1, TNFAIP3, SLC4A1, CST7,
CD59, CD96, SERPINB3, GEM, SCEL, MX2, SGCE, MX1, HSPA6, CFI, GNLY, PRKCA, NPEPL1, IFITM1, SERPINA5, HLA-DPA1, S100A7, IL2RB, APOL6, CXCL11, SPRR1B, ATP6V0E2, LINC00623, SERPINB6, TCIM,
DUOX2, KLRK1, TMEM255A, DENND1B, CD27, IL1B, NKG7, C1R, ANKRD10, POU2AF1, C1RL, GADD45A, BIRC3, HOPX, SCGB1A1, PRSS21, CYP1A1, BAMBI, TNFRSF10B, SERPINB9, GZMH, EGR1, B4GALT5, ALDH3B1, SPRR2B,
CH25H, ETFB, ITIH5, SOBP, L1CAM, KRT6A, SLC44A4, RHCG, RASGRP1, CS, UBE2L6, FN1, KLRB1, MFAP4, KRT1, PRSS23, OPTN, IFIT2, EMP1, LPIN1, HOXB2, ECM1, SLC39A8, LIF, BTG2,
DEPP1, TICAM1, CD1A, CASP7, LCK, HSP90AB1, SCARB2, TMEM140, MUC5B, SAMD9, UPK1B, HLA-DQA1, COL4A5, PRAME, UXT, SERPINB4, CD8A, LAMP3, GYPC, ATP5F1B, CXCL14, LY6D, EFNA1, CD55, ZNF185,
CLCA2, COG7, FAM171A1, C1QA, NIPSNAP1, IL6, GALNT14, MMP10, TMEM100, ARNT2, USP18, MXI1, CD40, IFIT3, CD70, PSMB9, PARD3, TAP1, PARP4, LTB, H3-3B, LPAR6, ALDH1A1, XCL1, DDX11,
HOXB13, ZFP36, PMEPA1, TRAT1, SHC1, TPST1, NPR1, SLAMF7, CFAP20, AP2B1, FYB1, CFTR, WFDC1, STK17A, PMAIP1, PTGER2, S100A14, HMOX1, HCP5, S100B, EFNA5, S100A4, DHRS7, KRT6B
